Organism: Homo sapiens
Source: Enrichr library LINCS L1000 Chem Pert Consensus Sigs
Set type: genes differentially expressed after treatment with a drug or compound
Resource: https://maayanlab.cloud/sigcom-lincs/#/Download

Up-regulated or higher (246):
SLC25A32, PTGER4, ASPM, BACE2, DPYD, TYMS, AIM2, CCND2, MAGEA6, CASP2, RCAN2, FAP, STK39, HACD2, MELK, MSL1, MKI67, ADAM10, SUN1, STAP1, PDP1, EFHD1, NT5E, GSDME, CD59,
RAD23B, HOMER3, LTBP2, POSTN, IGFBP6, AKAP12, MET, TIMP3, KRT17, TCAF1, SPRED2, KRT14, PCNA, IL27RA, CCL18, CKAP2, IGFBP5, PMM2, PUS7, CIAO3, VCAN, TRIP13, LMNB2, ENAH, ITGA6,
PIK3CA, HLA-F, FGFBP1, COL6A3, BACH2, NRN1, SLC2A3, ASPH, CLEC11A, CD14, HLA-B, KPNA2, IPO13, TNC, KLK3, LUM, GPNMB, SPARCL1, POLR2K, SNTB1, MYBL1, CRABP2, MMP7, AZGP1, LMNB1,
PLAAT4, RRM2, PKM, TCF4, RRM1, TP63, DDX3X, LGR5, RHOBTB1, MGP, SGK1, FABP4, RACGAP1, BANF1, FOXM1, STK3, GATA2, RAB27A, GLUL, DLGAP5, CAV1, CALM3, GPSM2, CD52, FUCA1,
MME, PRC1, CKS1B, RIN2, GINS1, S100A9, FHL1, SLC39A6, SMC3, WASF1, SLC1A3, MAT2A, SMYD2, RAI14, PRKCA, KRT15, NOP56, SMC2, SPINK2, DLD, SPRR1B, POU2AF1, RASGRP3, GALNT7, PCDH9,
CEP55, PCLAF, THAP12, HMGCS1, SCGB2A2, S100A7, CUL1, CTPS1, AKR1B1, SIRPA, ADAM9, TRAPPC3, MMP12, CRYM, PXDN, IGLL1, CNN3, SUV39H1, HMGB1, LYPD3, TPST2, PRKAR2B, LOXL1, KRT7, NRGN,
MAPK1IP1L, NUSAP1, ALDH1A1, ASPN, ROCK2, LIMCH1, CDC20, SMC1A, CDK19, LTF, CYP1B1, KRT16, ACSL1, KLHL2, ZFHX4, PEA15, NARS2, KIF20A, SORBS2, PDLIM3, COG5, CDCA8, GNG11, SULT1C2, KLK2,
FSD1, MAK16, COL15A1, RRS1, TRIM29, TRIB2, KRT6B, ELK3, MAGEA3, SPTSSA, F12, CENPF, PTPRA, CCL17, PMPCA, CASD1, DNM1L, CCDC86, SMAD7, NEK2, EFEMP1, CDC25B, IRS2, CAV2, ENO2,
THBS2, DLG1, GREM1, CCNB1, KIFC1, ZWINT, CENPU, FEN1, RGS5, DIPK1A, ADO, MRTO4, QRSL1, INTS8, KRT6A, TLR4, GZMA, SELENOT, HMGB2, CD9, SMAD1, SLC4A4, SPEN, CAPN2, MEX3D,
WEE1, FAM3C, JMJD6, S100A8, UBE3C, ADRB2, PBK, SNRPD1, KRT23, KANK1, CTSZ, CEACAM1, SULF1, TOP2A, CCNB2, ARL6IP5, HIRA, RALGDS, CXCL9, TLN1, EMP1

Down-regulated or lower (247):
ABCC5, ACKR3, ADA2, ADH5, ADIRF, AK1, AKR1C3, AKR7A2, ALDH2, ALDH3B1, ALDH3B2, ALDH6A1, ALDOA, ALDOC, AMIGO2, ANXA9, AOC1, APLNR, ARG1, ARL14, ASS1, ATF3, ATP10B, ATP2B1, AVPI1,
BAALC, BBOF1, BCAS1, BDH2, BEX3, BPHL, CADM1, CARMIL1, CCL20, CCNG1, CD300A, CDH1, CDH17, CDKN1A, CHAC1, CHL1, CHPT1, CKB, CLC, CLDN10, CLDN3, CLEC2B, CLGN, CLIC5, CNDP2,
COQ8A, COTL1, COX7A2, CSRP1, CTH, CTSC, CXCL1, CXCL2, CXCL3, CXCL8, CYBA, CYP4B1, DAPK1, DDIT3, DDIT4, DDX3Y, DEFA4, DLK1, DNAJA3, DOK5, DSE, DYNLRB1, EAPP, EDNRA, EIF1AY,
ENPP1, ETFB, ETS2, F2RL1, FABP5, FCGBP, FKBP14, FOXF1, FRZB, FTH1, GALC, GAP43, GATA6, GATM, GNG5, GOLPH3L, GPA33, GPM6B, GPRASP1, GPRC5C, GSTM3, GSTP1, HAL, HAMP, HBB,
HERC5, HERPUD1, HILPDA, HMOX1, HPGD, HSPA2, HSPB8, ICAM1, IFI27, IFI44L, IFITM1, IL18R1, IL1R1, IL33R, INAVA, INHBE, INSR, ISG15, ITIH5, ITPR3, KDM5D, L1CAM, LAMP3, LAMP5, LCP1,
LEFTY1, LILRA4, LMCD1, LPL, LY75, MAGED2, MAMLD1, MARCKSL1, MGLL, MKNK2, MT1E, MT1F, MT1G, MT1M, MTHFD2, MUC2, MX1, MXI1, MYH14, NFATC3, NKX2-1, NLGN4X, NPR3, NPTX2, NPY1R,
NTRK2, OASL, OLFM1, OLFML3, OXA1L, PCSK6, PDZD2, PELI1, PHGDH, PID1, PIGG, PIR, PLAC8, PLAGL1, PLLP, PLP1, POLR2I, PPP1R3C, PRDX6, PROM1, PSAT1, PTTG1IP, PTX3, QPRT, RAB20,
RAB9A, RASL11B, RBPMS, RELB, RNASET2, RPN2, RPS27L, RPS4Y1, RSAD2, RUBCNL, S100B, S100P, SCAND1, SCGB1A1, SCNN1A, SEC31A, SELE, SELENBP1, SELENOP, SERF2, SERPINA3, SERPINA5, SERPINB9, SLC15A2, SLC22A4,
SLC26A2, SLC26A3, SLC38A1, SLC39A8, SLC3A2, SLC7A11, SORD, SOWAHC, SPAG16, SPAG6, SPATS2L, SPINK1, SPINK4, SPOCK2, SQSTM1, SRC, SRPX, SUSD5, TCIM, TENT5A, TFG, TFPI, TGFBI, THBD, TNIP1,
TP53, TRIM36, TSC22D1, TSPAN13, TSPAN7, TSPAN8, TUBB2A, TUBB2B, UCP2, UGDH, USP11, USP9Y, VAMP8, VAT1, VCAM1, WDTC1, WFDC1, WIPI1, WNT5A, XPNPEP1, ZC3HAV1, ZMYND8

Set: Cefixime
